Gene list: Beta Enhances Chemotherapy Response GSE121332 1
Species: Homo sapiens
Database: Enrichr library RNAseq Automatic GEO Signatures Human
Study: GSE121332
Set type: genes differentially expressed between conditions of a GEO RNA-seq study

Up-regulated or higher (250):
PEDS1 YIPF3 HID1 SULF1 SPIRE2 FGFR1 ABLIM3 HM13 SLC19A2 MINDY1 KRT18 CRYAB PRLR OAS1 SHISA4 SDK2 PTK7 CDH4 ECE1 MYADM CXCL14 RCAN1 TNIP1 SPSB1 WLS
LIPH CTSB CAVIN1 RPL23AP82 RPLP0 IGFBP4 ACTG2 MXRA7 HOMER3 CPA6 MBOAT1 CAPNS1 MARCKSL1 PRSS23 REPS2 DAPK2 ALX4 LRP10 ESR2 ABCC2 ROR1 GALNT16 TIMP1 TP63 UGCG
TPPP3 TRIM16 CTSV CABLES1 TMEM100 UXS1 NPR3 TINCR PCTP ETNK2 SLAIN1 SSBP3 MARCHF10 KLHDC8A NDP GPR108 LBH AOPEP LAMTOR1 EPB41L2 ASIC1 TCN2 SLC47A1 CCND1 ALDH3B1
EYA2 SCN3A FXYD5 CXCL8 ATP1B1 PSAP SPARCL1 URM1 VAT1 PITX1 CDKN1A ATP5MC2 AFF3 ADGRG1 MGAT3 GORASP1 NXPH3 KRT8 ADCY7 KCTD4 OTUB1 CALCOCO1 MICAL3 MICALL1 PGPEP1
ITGB8 STC2 CERS4 SPATS2L TOM1L2 SELENOP SLC71A3P IER5L LOXL4 DIRC3 RPS11 DLG5 CARD10 KLHL29 GSE1 HEXA HDAC11 GABARAP CITED2 AP003419.11 MGAT5B ATP5F1E IL7R KRT13 DSEL
WDR45 NFIA PREP TPP1 IGFBP5 PRICKLE1 CTD-2207O23.10 SAMD11 GCLC SYNGR1 RHOC GALNT2 NOL6 LEFTY2 CPVL PIGT SULF2 SCARA3 LDB1 FBLN5 FOSL2 SFRP1 TMTC4 FSTL3 MMP2
SEMA7A FHL2 MEIS1 AC066615.1 RXRA RAB11FIP4 RNASEK TMEM120B ADARB1 CD34 DEPTOR S1PR2 CTTNBP2NL ARAP2 RHOB IP6K1 WNT2B CEBPD INPP4B SCHIP1 KCTD15 FLG SGK1 LOXL2 CD68
NEFL PEA15 CTSZ KRT15 CA12 RPS16P9 PIM1 SPARC PADI3 POPDC1 LIF BCL9 KCNMB4 ELL2 CSRP1 PRSS35 ADAM19 PIPOX KCND3 ERGIC3 KRT80 RUBCNL CREG2 SPEF2 CCN5
TMOD1 GBP2 CALCR WDR26 P3H2 C3 MDGA1 ADAMTS9 GALNT10 IRS1 SLFN5 FNDC4 NHERF1 BMP1 DIRAS3 TPRG1 NRIP1 DHRS3 TMSB4X VASH1 LDOC1 CPA4 LMO4 KCNK15 COL1A2
EML1 RASGRF1 NUAK2 BSCL2 C22orf23 MRAP2 ABTB2 CPED1 NEK6 TXNIP SH3BGRL3 GSN VIT ITPK1 CAT RPSA FLOT1 MSX1 PRAG1 CLU FBLN2 DHCR24 ARHGAP1 LITAF PLPP3

Down-regulated or lower (250):
RRM1, WDHD1, FABP7, HELLS, MYEF2, SVIL, COL8A1, SSX2IP, GPAT3, PRC1, ARHGAP29, DIAPH3, PBK, SPDL1, AP000936.1, MELK, CDK1, GASK1B, SPAG5, DUSP6, COBLL1, ENPP2, KIF11, CENPE, HMMR,
MIS18BP1, LIFR, DTL, LMO7, TMTC1, CCDC102B, AURKA, LIN9, SERTAD4, CHEK1, DLGAP5, EZH2, CDC7, BRCA2, BUB1B, RUMY1, IL6ST, KLHL13, DNAAF19, MCM6, MME, CENPN, BUB1, ZNF436, VEGFA,
CCDC18, RFC4, STARD4, ATP11C, RUMY3, DCLK1, KIF23, MYORG, STC1, HSP90AA1, PHLDA1, TTK, EEIG2, BRI3BP, TPX2, POLQ, OSBPL6, TMPO, CENPF, NCAPG, MYO1B, NFIB, NCAPH, DHFR, G2E3,
DEK, JAG1, NUSAP1, CDK5RAP2, ZNF367, CCDC34, HMGN3, FANCI, CIT, NCAPG2, HIRIP3, CEP55, KIF4A, GFAP, KIF26B, KCNN3, FGFBP3, KIF2C, CCNB2, KIF14, RTKN2, KIF20B, PPFIBP1, SYNM, FBXO5,
ARHGAP11A, KIF20A, LBR, CDK6, TYMS, VSNL1, TM4SF1, CILK1, ECT2, STMN1, CIP2A, MYBL1, FKBP5, ADAM12, PRRG4, CDCA2, ATAD2, ATAD5, SERPINE2, NCAPD3, RYR2, MFAP5, SMN2, KPNA2, IKBKGP1,
NT5DC3, RACGAP1, S100A4, KNTC1, TOX, ZWINT, CKAP2, SCRG1, SCN9A, SACK1D, CERS6, PODXL, NDC80, CDC20, CDKN3, GNB4, HJURP, LRP8, PHTF2, KITLG, GPSM2, GLUL, LIN7A, DBF4, FAM3C,
INSIG1, TGFA, CENPI, ZFP36L2, LHFPL6, UBE2C, CSE1L, SUCO, NR3C2, LMNB1, KIFC1, NUCKS1, IVNS1ABP, KNSTRN, KIF15, SHCBP1, PRR11, PSAT1, COLGALT2, SPC25, IL18BP, CLSPN, RRM2, PLK2, PRKAR2B,
RGS2, NEURL1B, PRRX1, FOXM1, CDCA3, LRRCC1, NNMT, PLAU, PDE4B, ARL6IP1, HMGB3, MKI67, FZD5, DEPDC1, ZWILCH, USP1, LIPG, LMCD1, SMC4, HLTF, CRYBG1, SKA2, SRGAP2B, USP13, HMGB1,
CAVIN2, ANP32E, CDCA8, NUF2, NDC1, HMGB2, SYT1, KIF18A, CTSC, ADAMTSL1, PLOD2, CDC6, CHSY1, NHSL1, ALK, C21orf140, KNL1, NEK2, GAS2L3, CCNA2, SMC2, IQGAP3, RNF121, CENPA, PI15,
DOCK10, TOP2A, SGO2, NEBL, KCTD12, STXBP6, CCNB1, HNRNPA2B1, MCM8, ASPM, GLS, RAD51B, ADD2, STIL, PIK3R3, RP11-96O20.4, GALNT5, UBE2T, GTSE1, CKAP2L, SCG2, C1S, XPO1, CFI, ANLN
